# NRL DEFICIENCY MOUSE GSE4051 CREEDSID GENE 263 UP

Organism: Mus musculus (genes given as human orthologs)
Source: ChEA3 benchmark signatures
Content: genes that go up after a single transcription factor is knocked out, knocked down or overexpressed (GEO study)

Genes (184):
TRHDE, HARBI1, RPS10, CLK3, TUFT1, MRPS21, OAZ1, NDUFA6, IRF2, GLYR1, TSTD2, YOD1, P3H3, UBE2G1, GNGT2, UXT, TASP1, HSPB6, IFRD1, FHIP2B, SNORD104, PCBP1, HSD17B8, SLC49A4, SNHG8,
FAM149A, KCTD9, MAB21L1, FAM171B, ROMO1, SMPDL3A, AMPD2, PRDM8, ALAD, KRT18, SYT9, ADRB1, SIX6, SERINC5, SEC23A, H2AC25, NDUFS6, RPL13A, ME1, DUSP6, RSPO2, S100PBP, FABP12, WSCD2, H1-2,
PITPNM1, LRRC75A, PARD6B, ACBD6, ABRACL, THSD7A, GABARAP, ARL6IP6, KCNE5, RBM48, RPS26, HTATSF1, LIG1, H3-3B, ARRDC3, CITED2, PAPOLG, HSBP1L1, GNB3, INHBB, RASGEF1B, SCG3, ELOB, GULOP, GDPD3,
SLC1A7, GLCCI1, LGALSL, SNHG4, OTX2, RTKN2, CUL4A, ACKR4, MACROD1, RSL24D1, LMO2, JTB, MIMS2, COMMD9, CAPN7, RPL28, SEPTIN4, PNP, ELOVL4, PCDH8, FABP5, GNAT2, NSMCE4A, BRI3, CNGB3,
PANK1, SLC25A33, SMUG1, ANKRD33, DCAF10, RPLP1, SPTSSA, SPHKAP, PRMT8, PNPLA3, WDR31, WBP2, SMIM13, MOXD1, EIF1, MTNR1A, PINK1, RPS19, ELOVL2, USP10, UBE2Q2, EPS8, REM2, RPLP2, TFDP1,
H2BC13, H2BC4, C2CD4B, SNRPD1, PDE6C, RPL8, THAP11, RPS15, IL18, FFAR4, CPSF1, ABHD14B, RIPPLY3, CAMK2B, NDUFV1, RPL18A, PLEKHB2, CDK5RAP1, PCP2, EPHA8, EPHA10, SVIP, GGA2, SLITRK6, SOCS3,
HIGD2A, ZBTB18, RAX, GATD1, GNAI3, OTOP3, RTN4RL1, PTTG1IP, H4C2, POLR2I, KCNE2, PSENEN, LURAP1L, TXNIP, OPN1SW, LRIT2, PRICKLE2, NNAT, RBP4, TMEM132D, AKAP11, USP2, TRAPPC2L, CPLX1, RPL36,
FABP7, CROT, DUSP26, POLRMT, TVP23B, TUBE1, ADCY2, ABHD3, SMAD4
